Organism: Homo sapiens
Source: CM4AI KOLF21J CRISPRi Gene Perturbation Atlas, Harmonizome

Up-regulated genes (251):
ABCG4, AFF2, AK8, ALDH3A1, AMER2, ANKRD46, AP2A2, AQP7, ARGFX, ASB4, ASCL2, ATP6V0D2, BAIAP3, BPIFB3, BUD23, C10orf53, C1QTNF8, C1RL, C2CD4B, C5orf46, C8orf74, CADM2, CATSPER4, CCDC187, CCR6,
CD274, CEL, CELF6, CFAP45, CHAMP1, CHRNG, CIBAR2, CIST1, CLCN2, CLDN22, CLEC1B, CMPK2, CNDP1, CNTF, COPS2, CPHXL, CR1, CRB1, CST7, CXCR5, CYP17A1, CYP3A43, DBH, DEFB124, DGCR6L,
DLK2, DMBX1, DUOXA1, EFCAB5, EFHC2, ELF4, ERBIN, ERGIC1, ERI1, ERLN, ERVK3-1, EVPL, FAM133B, FAM43B, FBXO42, FBXO43, FCGR2A, FCN3, FMO1, FNDC7, FOXA1, GATA2, GGACT, GLDN, GLOD5,
GLYAT, GNG10, GNLY, GOLGA6C, GOLGA8N, GOLGA8T, GPI, GPR149, GRAMD1B, GRAPL, GRM2, GUCY1A1, H1-6, H2AC16, H2BK1, HARBI1, HLX, HSPB9, HTD2, HTR1B, HTR2B, HTR3E, ITGAL, KLHL10, KLK9,
KRT12, KRTAP5-2, LBR, LIPH, LOC124900192, LRP5, LRRC63, LRRC73, LVRN, MAG, MAP3K19, MCTS2, MFN2, MGP, MID2, MOBP, MRPL18, MS4A12, MUC12, MUTYH, MYADML2, MYCBP2, MYO18B, MYOC, MYOCOS,
NCAN, NCCRP1, NFATC2IP, NKX3-1, NLRC3, NMUR1, NPIPA6, NPY2R, NUFIP2, ODAD1, ODF1, OOSP1, OPLAH, OPRL1, OR10A4, OR51M1, OR56B4, OR6J1, OSGIN1, OTP, OXGR1, PADI2, PARVG, PATE2, PCDHB4,
PCDHGA9, PCDHGB1, PDIA2, PFDN5, PHYH, PLEKHF1, PNLIPRP2, POLRMT, POU2F3, PRB1, PRB2, PRKAR2A, PRKCSH, PRSS33, PRSS36, PSG3, PSME3, PSTPIP1, PTPN22, QRFP, R3HDML, RAB5A, RLBP1, RPE65, RPH3A,
RPL11, RPS18, RTN4RL1, RUNDC3B, RUNX3, SCARF1, SCRG1, SCRT2, SEPTIN11, SERPINB5, SERPINB7, SFN, SH3TC2, SHE, SLC11A1, SLC16A11, SLC22A24, SLC35G5, SLC6A3, SLFNL1, SLURP2, SMARCB1, SMIM41, SNX8, SOFU1,
SP100, SPAM1, SPMIP5, SRGN, SSC5D, ST8SIA1, STPG3, STYXL2, TARS1, TAS1R1, TCF21, TDRD9, TEX101, TH, THRSP, THTPA, TIMCC, TLDC2, TMC8, TMEM184A, TMEM217, TMEM236, TMEM86A, TNFAIP8L2-SCNM1, TNFSF10,
TOPAZ1, TREM2, TRIR, TTC16, TUBB8, TUBD1, UCN, VPS35, VWA3B, WBP11, WNT16, WNT7B, YWHAB, ZACN, ZAR1L, ZFAT, ZFHX3, ZFYVE26, ZNF408, ZNF471, ZNF483, ZNF540, ZNF541, ZNF658, ZNF662,
ZNF98

Silenced gene: C15orf40
